GSE195663 0 V 3 CISPLATIN HUMAN
Homo sapiens, Enrichr library RummaGEO DrugPerturbations 2025

Study: GSE195663
Set type: genes differentially expressed after treatment with a drug or compound
Resource: https://rummageo.com/

Up-regulated or higher (839):
CMTM3 MMUT PPP4R4 PM20D1 TMEM237 AP3B2 ACOT7 SUPT16H NOMO1 UBE2G2 RAB42 SEMA3G RTBDN GNL2 VASP SGK1 CDKN2A CAPN7 ARHGAP23 PBX2 PLEKHG4 ADISSP COLGALT1 DDB1 RPSA2
GDPD3 NT5M YJU2B RPS29 OST4 TAGLN3 IQGAP3 ATP6V1G2 CBLN1 RUSF1 USP11 LRRC34 POGLUT2 FANCD2 HSPA12B PRIMA1 ARL6IP4 ANAPC5 AGAP9 CLSTN1 TIGD1 TEAD3 NFATC2 TMEM158 SLC12A5
PREX1 IPO4 RPL22 ENGASE APEX1 UGGT1 ZNF580 NPIPA9 RAB33A RNASEH1 SYMPK PNMA8A MZT2A HNRNPM TBCD SLC25A6 CUL7 CBX1 ZDHHC22 MRPL20 KCNC1 APOE PPIL2 CHKB PXMP2
GEMIN8 NECAB1 CCAR2 SNRPD2 RPL36A-HNRNPH2 RPAIN RERE GAA KRT3 UQCC5 RPS4X GPRASP2 POLR2F AK3 RFX3 CNRIP1 HOXA7 HTRA1 UCKL1 MAGEC1 TLCD3B HRH3 DNAAF9 XDH TMT1A
MAGEA12 HIRIP3 SLC4A7 DDX39B NAA80 SMARCA1 HDAC10 PHC1 LGR6 PGM1 ATP8B2 SPCS1 IFT27 HNRNPH1 GPR173 ATP9A ILF3 EIF2B1 TSC2 IGSF21 RTL8C KAT2A DVL1 DHRS13 MGAT5
NBPF8 DLK1 CASZ1 FAM20B COLEC12 DIS3L2 PCDH9 ERFE RHBDD3 YPEL1 CCDC8 PI4KA MAGEA6 WDR83OS RTEL1 OSGEP NCAM2 PCNT TRIM37 TSPAN6 PUSL1 SRSF12 STRA6 LRCH2 ATPAF2
CALM2 CHN1 SMPD4 HMGN1 ZNF532 INTS1 KCTD15 ABCB6 DALRD3 WDR46 MBOAT2 POU6F1 ALDH18A1 CRTAP DNAJC5 MYH3 SLIT3 GALNT2 KCTD19 CAND2 CXCL14 ZNF589 C10orf105 EML2 SPATA3
FBXL2 SSB ARGLU1 CSAG1 SNAI1 MLXIPL H3-3B TSC22D3 YWHAQ REXO5 BCL11B FUS SLC9D1 TM6SF2 ABCC6 TBX3 CDH11 NFATC4 AP2M1 TLCD2 CHGA NUDT7 EVL BCR ZRANB3
SPTBN2 CFAP20DC GAL3ST3 PCGF2 PRPF40B OLFML3 H1-0 PTMA AEBP1 RPL6 RPS11 HEBP2 CEP131 DGKE H2AC6 ARL6IP6 CDK5RAP3 XCL1 RBM6 VBP1 CRTC1 MRPS15 KLHDC3 SAMD1 ADAMTS3
MAP3K6 AKAP5 PRMT1 POC1A NPIPB7 HOMER3 POLE KCNH6 PLCXD1 EYA3 RNF215 COCH MMP24 ANTXR1 PIGY SPNS1 AGPAT4 SEC22C RAN H2BC26 GRM4 FKBP1B TMEM94 SELENON MAPK3
RPL36 ZNF711 TOB1 AGO1 SSX4 AAMP HIF3A MT1X SALL4 SLC44A1 PFKL LHFPL3 IFT22 ACTL6B STKLD1 CAPN10 RASA3 SF3A1 MGAT5B HUNK NKTR UNC13A MLLT6 TOP2A MTHFD1
MTA1 CLCN6 TMEM35A ST8SIA2 NINL POLE3 ARMCX4 ZNF18 GAREM2 TMEM123 CRMP1 NT5DC2 FBXO2 DGCR6L SYNE2 SRMS HEATR6 GSTM2 MYO19 RPS28 RIMS3 MAPK12 WNK2 NME2 S100A9
GREB1 CDON TMSB4X HSPA1A BRSK2 GET1 UGGT2 ARMCX5-GPRASP2 SLC28A3 MAGED4B C19orf53 HOXC11 TMEM151B CADM3 SPMAP1 TM9SF2 LPCAT2 INHBE RPL37A CYBRD1 SNRPB2 NUCKS1 IGSF3 SLC25A1 L3MBTL1
KHSRP CENPV GCDH ANP32B COL9A2 PGLS ENO1 SEZ6L ENTPD4 GOLIM4 TMA7 DGLUCY RGS11 ING5 COMMD4 MBTPS1 SMARCE1 SAPCD2 RSKR PKD1L2 RFLNA MDGA1 ARL17B CARS2 SAPCD1
CISD3 NUBPL WDR6 ATP6V1E2 PTPRF KIF22 SPAG16 MCUB VARS2 PRDX2 TET1 METTL9 EHMT2 DTD1 TLX1 BMP1 UBXN4 MAGED1 SEZ6 GOLGA8H PNKP LYNX1 S100A14 MYL6B ANGEL1
TBC1D3B PKN2 CPSF1 TBATA KIF5A SARAF HTATSF1 FRMD3 ARHGAP44 MAZ SLC35D2 CUL4A SUSD2 ZNF362 ZNG1A SRSF1 C22orf39 CSPG5 PRKCA FZD2 TXNDC5 CAVIN1 DUSP7 ASPG MAGEA4
HACE1 METTL6 CRB2 SEPTIN2 DDX51 PLXNA3 B4GAT1 NEK4 EMILIN3 FAM171A1 NCBP1 PIF1 NOP56 MRPL33 STIMATE-MUSTN1 CLASRP MILR1 HMGA1 PLCD4 REC8 H1-2 GPR108 FBLN1 IL27RA SF3A3
REEP2 FBXO17 XRCC5 ZNF626 CHD6 EIF4G1 TEP1 DPYSL5 HOXC9 PHGDH HOXC10 PROCA1 KLF16 ZDHHC9 TNK2 NCKIPSD SEMA3B ACTL6A TRIOBP NBPF3 HTR6 PLXND1 NAT14 STK11IP TPM4
GNAS LRRC75B MSANTD3-TMEFF1 GDAP1L1 HSD17B11 PCSK5 PRKX TNNT1 IFT122 GPC6 FBXO27 WWOX SEMA5A EGFL8 PLPP7 FBXL8 SMIM11 PRXL2A MZT2B ALDH1B1 ABCD4 HYAL2 UBE2L6 TSGA10IP CTNNA2
HOXC6 LRTM2 COMT RPL23A PLCD1 SORBS3 PTPRS WSCD2 TADA3 IGFBP4 GPRASP1 NEIL1 TOP2B RCOR2 SLC66A3 TP53I13 DRC8 H2BC17 ZPR1 PHOSPHO1 APOC1 GCSH DRAXIN RASSF1 MUC5AC
HCN3 AURKAIP1 ISLR2 ZSCAN1 BRD7 STAC2 PPP1CB FYCO1 NMT2 DNM1 PIK3R2 ROGDI NFATC2IP DDX43 RASSF2 PYURF RGS16 ZNF423 GNAO1 BCAP31 NUDT1 RCN3 PHETA1 LAG3 CLIP3
CDC20 ATRAID HDGFL2 HAUS5 ADGRA3 KHDC4 PNN MAN2B1 AKAP17A FAM107A SLC25A5 ZNF358 ANGPTL2 DLX4 MAGEL2 RPS21 GOLGA8T MCM3 CIMIP7 NCAM1 LMBR1 LZTS1 OXT CELSR2 F2R
DARS2 CLPP SNRPD3 MAGEA10 TRIM45 EEF1G PIMREG CARMIL2 SERPINE2 H1-10 SSC4D SFI1 GPR63 LIN7A XKR6 ELP2 VARS1 EZHIP PAQR4 MKRN3 DOCK1 MRPS25 TAF15 NDE1 OCRL
PDIA6 ADM5 EPHB4 KCNJ4 BOLA2B TTLL6 KCNH3 PIGF CTSL FLII SFXN2 TSPO PXDN CDH24 SALL2 PABPC1L SLC25A41 OPRK1 DOCK7 RPS18 SLC2A11 NXT2 PCDH18 MCTS1 UAP1L1
HPDL TMEM220 SORCS2 TMEM18 SSRP1 FUNDC2 C8orf88 RPL41 TCEAL2 HESX1 ABCC5 ADRA2C DTX3 ZFR2 PTPRU PTPN23 DPF3 ADAMTS14 SLC44A2 PPP2R3B NPIPA2 HNRNPA3 LPAR2 CDC45 KDM1B
FLOT2 HSPG2 TAF1C ADAM10 STT3B PAICS ZNF879 HSD11B2 OBSL1 TMEM98 EML3 PLD2 A1BG RSRC2 LSM4 ERH MEX3A FIMP1 FOXN4 NKX2-4 MAGED4 SHC3 FRAS1 INTS11 FSD1
MCCC1 ABCB10 COPRS RPL37 YPEL3 GSPT2 TBC1D3L GGT7 EEF2 PABPC1 DBN1 NEK9 MMP2 TLE6 XYLB ELFN1 UPF3B TMEM230 ATAD3A BAG6 H2AZ2 PHF10 HFM1 HNRNPR FOXRED2
TRO SULT1A1 FBXL6 SEPTIN6 FLNA CDK10 HDAC6 TUBA1A COX7A2L CHD3 HNRNPLL UNC13D PTOV1 KAT8 GPX1 GIGYF1 SEMA4A COL8A2 DUT SLC5A6 C1orf35 CCDC9B SLC25A29 XIRP1 GRIK3
SARM1 PCED1A GABRB3 INSYN2B PEPD MTURN DDIT4 SLC27A6 LOXL3 ARGFX ABCC8 CLSTN2 P3H1 DUSP28 PARP1 GXYLT2 RFC5 UBE2QL1 TTC21A MVP CTSB PRPSAP2 FAM219B TRABD CARMIL3
LAMC3 NDN TMEM43 ZNF121 HES6 DNMT3A LZTFL1 APH1B HHAT SLC4A3 DNMT3B SALL1 CEP250 NBEAL2 NR2F2 PLCB2 MSL3 PDPN RCAN2 DLX3 IARS2 DHX30 TPGS2 KATNB1 CDH23
ZFR PRAME CLCN2 NUP188 CARTPT STK25 MAPK8IP3 TUBA1B ATAT1 ARPIN-AP3S2 SRRT WIZ GABRA3 HAPLN3 MFGE8 DENR MCM8 SEMA4D GSE1 ZDHHC8 IER2 DVL3 PPM1G PYGL RPS15A
HSD17B12 SRSF7 PHKA2 LARGE1 KIAA1143 SCFD2 PKN1 INSRR WDR31 RTN4RL2 ATAD3B DOC2A GSTZ1 PFN2 TCEAL4 MYCN NCOA3 SPINK5 ZC3H7B CKB YJEFN3 SCD KIF26A RPSA XRCC3
ADAM23 RANBP1 RILPL2 FANCE SCN5A SELENOH FBRSL1 RNF13 TRPV2 RPS10 SIN3B VWCE GHDC SMARCA4 UNG DNAAF3 GPR158 PTGFRN CCDC188 PABIR3 SLC23A1 SLC44A5 FZD8 CACNB1 ANKRD10
CSAG3 UPF3A PLP2 DNAJC5G STK32B CHRNG CD320 EIF5A2 KNTC1 BEX4 NEFH NPTX2 IFT80 DHX40

Down-regulated or lower (734):
AAR2, ABHD17B, ABHD2, ABI1, ABL1, ABR, ABTB2, ACSL5, ACY3, ADAM2, ADAMTS6, ADAMTS9, ADCY8, ADGRD1, ADGRE5, ADGRL2, ADIPOR2, ADM, AFF4, AFTPH, AGTR1, AHR, AKR1C3, AKR1C4, AKR7A3,
ALPK1, ALS2, AMMECR1L, ANKRA2, ANKRD12, ANKRD30BL, ANKS4B, ANXA10, ANXA13, AP1G1, APEX2, AREG, ARFIP2, ARHGAP24, ARHGAP26, ARHGAP29, ARHGEF10L, ARHGEF18, ARK2N, ARL5B, ARMC7, ARSL, ASAH2, ASAH2B, ASB6,
ASB7, ASB8, ATOSA, ATP10B, AVL9, AVPI1, AZIN1, B3GAT1, B3GNT6, B9D2, BACH2, BAG1, BAG3, BATF, BCAN, BCAR1, BCAR3, BCL7B, BCL9, BIRC3, BMP4, BRD10, BRF2, BTBD10, BTBD7,
BTBD9, BTN1A1, BUD13, C16orf90, C19orf47, C1orf87, C2orf42, C2orf69, C4orf33, CAPN5, CARD10, CARD6, CARS1, CBFA2T3, CCDC102B, CCDC149, CCDC87, CCND1, CCNT1, CCR3, CD69, CD74, CDC42EP3, CDC42SE1, CDC42SE2,
CDH12, CDH17, CDH18, CDR2, CEACAM1, CGN, CGRRF1, CHAC1, CHCHD7, CHRM3, CHRM4, CIRSR, CLDN12, CLDN18, CLEC2L, CLN8, CLSTN3, CMPK1, CNMD, CNOT6L, COA4, COA7, COLEC11, COMMD3-BMI1, COPS5,
COQ10B, CORO7-PAM16, COX7B2, CPAMD8, CPLX2, CREB3L1, CREBL2, CREM, CSNK1A1, CSNK1D, CSTF1, CTCF, CTDP1, CX3CL1, CXCL1, CXCL5, CYCS, CYP2E1, CYREN, DAGLA, DAPK2, DCAF12L1, DCAF8L2, DCLRE1C, DCTN4,
DDIAS, DHRS3, DHRS7B, DHX29, DISP1, DKK2, DMKN, DNAJB9, DNAJC1, DNAJC6, DNTTIP2, DPEP2, DPM2, DPYSL4, DSG4, DTD1, DYRK1A, EDN1, EIF2AK3, ELAPOR1, ELF2, ELOF1, EMSY, ENG, EPC1,
EPHB2, ERMP1, ETFRF1, EVI5, EYA4, FAM107B, FAM114A1, FAM193A, FAR2, FASTKD5, FBH1, FBXL18, FBXL5, FBXO33, FBXO34, FBXO38, FBXO5, FBXW11, FECH, FERD3L, FERRY3, FGA, FGB, FGFR1, FHIP1B,
FIGNL1, FKBP15, FLRT3, FMOD, FNIP1, FOSL1, FOXI3, FREM2, FRK, FRMD6, FRS2, FRY, FUCA2, FUT4, GABARAPL1, GABRB2, GAK, GALE, GALNT10, GAREM1, GARIN1B, GBA2, GC, GCC1, GCC2,
GCLC, GCLM, GCNT3, GFRA3, GGNBP2, GGPS1, GLI3, GLYATL3, GOLGA8B, GOLPH3, GOLT1A, GPANK1, GPAT2, GPATCH3, GPR50, GRAMD4, HARS1, HAUS3, HECW1, HELT, HFE, HGD, HLA-A, HLA-B, HLA-DMB,
HLA-DRB5, HNF1A, HOOK1, HPN, HSBP1L1, HTR2C, HTR4, ICAM2, ICE1, IDH3A, IGF1, IGFBP1, IGFBP3, IGHMBP2, IL10RB, IL15RA, IL1R2, IL23R, IL36R, IL7, ING3, INSR, INTS15, IP6K1, IPPK,
IRAK4, ITPKC, JHY, KANSL2, KBTBD12, KBTBD2, KBTBD4, KCMF1, KCNA1, KCNE4, KCNJ16, KCNK9, KCNQ1, KCTD18, KDM4A, KDSR, KIAA0232, KIF26B, KIFBP, KLHDC7B, KLHL7, KLK15, KLRF1, KMT5B, KPNA7,
KRR1, KRTAP19-1, KTI12, LAMA4, LAMB3, LEMD3, LGR4, LIN54, LIPH, LIPT1, LMTK2, LMTK3, LNX2, LRCH4, LRRC8B, LTB, LYLDT1, LYSMD3, LYST, M6PR, MALT1, MAP3K8, MAP3K9, MAPK1IP1L, MAPK4,
MARCHF3, MARK2, MASTL, MB21D2, MBD1, MCTP1, MED17, MED26, MED31, MEGF9, MEI4, METTL4, MEX3C, MFAP3, MICA, MICB, MIER3, MKRN1, MLXIPL, MMP7, MOB2, MOB3A, MOGAT1, MORC1, MOXD1,
MPPE1, MRFAP1, MRGPRE, MRPL17, MS4A3, MS4A8, MSTN, MTCL1, MTG2, MTX2, MUC13, MYBPC3, NARS1, NCEH1, NCOA4, NCOA5, NCOA7, NEURL3, NPAT, NR3C1, NR4A3, NRBF2, OGDH, OOSP4B, OR2I1,
OR2L13, OR52E2, OSBP, OSER1, OSGIN1, OTULIN, OVGP1, OXTR, PADI1, PAF1, PAFAH1B2, PBXIP1, PCDH15, PCDHA3, PCDHA8, PDE4B, PDK4, PDPK1, PDZD8, PF4V1, PGBD1, PGBD2, PGCKA1, PGR, PHF23,
PHLPP2, PHRF1, PI4K2A, PIGC, PIK3R1, PIK3R3, PIM3, PIP5K1B, PITPNC1, PITRM1, PLA1A, PLA2G10, PLAGL1, PLEKHA1, PLEKHG7, PLEKHM1, PNKD, POF1B, PPFIA1, PPM1B, PPM1D, PPME1, PPP1R15B, PPP4R1, PPP4R3A,
PPP4R3C, PPP6R1, PPP6R3, PPTC7, PRADC1, PRAG1, PRDM1, PRDM4, PRKAB1, PRLR, PRMT2IP, PROC, PROKR1, PRPF18, PRPF38B, PRRT1B, PRSS8, PTCHD4, PTF1A, PTGES, PTPN3, PTPN6, PTPRM, PUS3, PYROXD1,
RAB11FIP1, RAB17, RAB1A, RAB21, RAB30, RAB35, RAB38, RAB40C, RAB6A, RAP1B, RAPGEF3, RAPH1, RBM23, RBM47, RBM48, RBM7, RDH10, REEP3, RESF1, RETREG3, RGPD2, RHOG, RIC8A, RIMKLA, RLIG1,
RMP24, RND1, RNF103, RNF11, RNF139, RNF144B, RNF19B, RNF212, RNF4, RNF41, RNF6, RPP38, RPS6KC1, RSPRY1, SACK1G, SAFB2, SAMD12, SAMD4A, SAMD9L, SAR1B, SBDS, SCAF1, SCYL2, SDCBP, SDHAF2,
SDR16C5, SEC16B, SECISBP2L, SERPINA6, SERPINB1, SERPINB9, SERPINE1, SETX, SGMS1, SHOC2, SKI, SLBP, SLC20A2, SLC22A3, SLC25A44, SLC26A1, SLC2A12, SLC30A7, SLC35A4, SLC35B3, SLC35C1, SLC38A4, SLC39A8, SLC49A3, SLC6A13,
SLC71A1, SLFN11, SLFN5, SMAD1, SMAD3, SMAD7, SMCO4, SMIM15, SMIM31, SMOC1, SMURF1, SNAP25, SNX11, SOCS6, SOS1, SOX14, SOX17, SP2, SPAG4, SPATA2, SPINK1, SPNS2, SPRTN, SPRY1, SPRYD3,
SPTY2D1, SPX, SRP19, ST6GALNAC3, STIM2, STK17A, STK38L, STOML1, STX5, SULF1, SYTL2, TANK, TAS2R10, TBC1D13, TBC1D3D, TBC1D3I, TBK1, TDG, TENT4A, TERT, TEX101, TFIP11, TFPI, TGFBRAP1, TGM4,
THBS1, THEM5, THEMIS2, THNSL2, TIGAR, TIMM21, TINAG, TINAGL1, TIPARP, TLE4, TLL1, TLR1, TMEM106C, TMEM117, TMEM127, TMEM144, TMEM150A, TMEM182, TMEM184C, TMEM186, TMEM215, TMEM248, TMEM263, TMEM60, TMEM86A,
TNFAIP1, TNFAIP3, TNFRSF21, TNFSF12, TNIP2, TNK1, TNKS2, TOLLIP, TPRG1L, TRAF6, TREML4, TRIM23, TRIM26, TRIM27, TRIM4, TRIM43, TRMO, TRPM6, TSG101, TSLIG2, TSPYL5, TSSC4, TTF1, TUBAL3, TUNAR,
TXNDC11, TXNDC9, TXNL1, TXNRD1, TYW2, UBD, UBE2J1, UGT2A3, UGT2B15, UGT2B4, UGT2B7, UNC50, URGCP, USP1, USP35, USP38, USP47, USP54, USP6NL, VCL, VDR, VNN2, VPS37C, VWA5A, WAPL,
WBP1L, WDR1, WDR37, WWC1, WWP1, XIRP2, XKR4, XKR8, YES1, YPEL5, YTHDF2, ZBED8L, ZBTB10, ZBTB21, ZBTB41, ZBTB45, ZBTB49, ZDHHC16, ZFP30, ZFP57, ZFP82, ZFPM1, ZFX, ZIM3, ZKSCAN5,
ZMAT4, ZNF124, ZNF132, ZNF16, ZNF184, ZNF200, ZNF222, ZNF225, ZNF229, ZNF235, ZNF257, ZNF260, ZNF274, ZNF28, ZNF324, ZNF329, ZNF383, ZNF394, ZNF410, ZNF420, ZNF44, ZNF45, ZNF461, ZNF470-DT, ZNF480,
ZNF486, ZNF518B, ZNF547, ZNF549, ZNF556, ZNF565, ZNF569, ZNF582, ZNF583, ZNF585A, ZNF610, ZNF611, ZNF613, ZNF622, ZNF644, ZNF680, ZNF7, ZNF701, ZNF707, ZNF718, ZNF721, ZNF746, ZNF761, ZNF772, ZNF776,
ZNF786, ZNF790, ZNF800, ZNF92, ZRANB1, ZSCAN21, ZSCAN32, ZSCAN9, ZSWIM3
